Gene list: BRD-K63446165
Species: Homo sapiens
Database: Harmonizome dataset LINCS L1000 CMAP Chemical Perturbation Consensus Signatures
Set type: small molecule perturbation
Association: gene-small molecule associations by differential expression of gene following small molecule perturbation
Measurement: gene expression by L1000 assay

Increased expression (12):
XIC, LRP2, TCTN1, GNAI1, SERPINA6, GBA3, CDH16, TTLL7, RRAD, IL18BP, ANGPT1, PIERCE1

Decreased expression (17):
CCL15 TLR4 MAT2A TLR8 RPS4Y1 ZBTB33 STAMBPL1 WDR82 FPR2 ACSL6 COG2 PTPRJ METTL13 MGAT4C MTUS2 IMPG1 MORC1
